# CPC002 HA1E 6H-danazol-10.0

Organism: Homo sapiens
Source: Enrichr library LINCS L1000 Chem Pert
Set type: genes differentially expressed after treatment with a drug or compound
Resource: https://clue.io/

Up-regulated or higher (84):
- PKLR (pyruvate kinase L/R)
- CEP76 (centrosomal protein 76)
- TNK2 (tyrosine kinase non receptor 2)
- WWOX (WW domain containing oxidoreductase)
- REEP4 (receptor accessory protein 4)
- KIF22 (kinesin family member 22)
- PRR14 (proline rich 14)
- ETS1 (ETS proto-oncogene 1, transcription factor)
- IPO9 (importin 9)
- GTF3C2 (general transcription factor IIIC subunit 2)
- CPD (carboxypeptidase D)
- ADRA1A (adrenoceptor alpha 1A)
- PRKCH (protein kinase C eta)
- SASH3 (SAM and SH3 domain containing 3)
- JAG2 (jagged canonical Notch ligand 2)
- CTNNAL1 (catenin alpha like 1)
- CUL9 (cullin 9)
- PTMA (prothymosin alpha)
- BCL10 (BCL10 immune signaling adaptor)
- GTF2H2B (general transcription factor IIH subunit 2B (pseudogene))
- RELB (RELB proto-oncogene, NF-kB subunit)
- ADCK2 (aarF domain containing kinase 2)
- C2CD2L (C2CD2 like)
- RBKS (ribokinase)
- NFKBIB (NFKB inhibitor beta)
- CEND1 (cell cycle exit and neuronal differentiation 1)
- TAFAZZIN (tafazzin, phospholipid-lysophospholipid transacylase)
- ITGB1BP1 (integrin subunit beta 1 binding protein 1)
- KLHL9 (kelch like family member 9)
- TRAM2 (translocation associated membrane protein 2)
- AKR1C3 (aldo-keto reductase family 1 member C3)
- ITSN1 (intersectin 1)
- DECR2 (2,4-dienoyl-CoA reductase 2)
- ERG (ETS transcription factor ERG)
- XRCC4 (X-ray repair cross complementing 4)
- NPEPL1 (aminopeptidase like 1)
- FBXO7 (F-box protein 7)
- MLEC (malectin)
- BCKDK (branched chain keto acid dehydrogenase kinase)
- DNAI2 (dynein axonemal intermediate chain 2)
- ITSN2 (intersectin 2)
- KAT8 (lysine acetyltransferase 8)
- NEMP1 (nuclear envelope integral membrane protein 1)
- DTX2 (deltex E3 ubiquitin ligase 2)
- SOS2 (SOS Ras/Rho guanine nucleotide exchange factor 2)
- NR4A3 (nuclear receptor subfamily 4 group A member 3)
- WASHC4 (WASH complex subunit 4)
- ESR1 (estrogen receptor 1)
- KCNK5 (potassium two pore domain channel subfamily K member 5)
- COLGALT2 (collagen beta(1-O)galactosyltransferase 2)
- DYNLT3 (dynein light chain Tctex-type 3)
- TBC1D1 (TBC1 domain family member 1)
- JPT2 (Jupiter microtubule associated homolog 2)
- CCNH (cyclin H)
- KIF18B (kinesin family member 18B)
- NRXN2 (neurexin 2)
- NOS2 (nitric oxide synthase 2)
- KCNQ1 (potassium voltage-gated channel subfamily Q member 1)
- ITM2B (integral membrane protein 2B)
- PPP1CA (protein phosphatase 1 catalytic subunit alpha)
- NR3C1 (nuclear receptor subfamily 3 group C member 1)
- DUSP7 (dual specificity phosphatase 7)
- CRYGB (crystallin gamma B)
- RREB1 (ras responsive element binding protein 1)
- KATNA1 (katanin catalytic subunit A1)
- ULK2 (unc-51 like autophagy activating kinase 2)
- ANK1 (ankyrin 1)
- ZNF148 (zinc finger protein 148)
- YME1L1 (YME1 like 1 ATPase)
- FOXM1 (forkhead box M1)
- PRPF18 (pre-mRNA processing factor 18)
- IL16 (interleukin 16)
- TRAPPC3 (trafficking protein particle complex subunit 3)
- TAPBPL (TAP binding protein like)
- IDUA (alpha-L-iduronidase)
- KAZN (kazrin, periplakin interacting protein)
- RPA1 (replication protein A1)
- SIGLEC8 (sialic acid binding Ig like lectin 8)
- SEC63 (SEC63 protein translocation regulator)
- EVI5 (ecotropic viral integration site 5)
- YRDC (yrdC N6-threonylcarbamoyltransferase domain containing)
- NRP2 (neuropilin 2)
- TXNRD1 (thioredoxin reductase 1)
- HHLA1 (HHLA1 neighbor of OC90)

Down-regulated or lower (48):
CYP2A7, DNAJC22, CPS1, CAMSAP1, ATG3, CRB1, CACNB1, ZNF79, DOCK5, EIF1AX, KIF20A, ZNHIT6, LINC00588, EEF1D, HADHB, HAGH, CHRD, HTT, ZNHIT2, ZNF783, CPNE6, DYNLL1, CADM4, ACTG1, ASAP3,
ADGRB1, EDNRA, BLVRB, SLC25A16, ADCY2, BABAM2, DHRS2, ARID1A, CRELD1, ASMT, ABHD5, MRPL24, DOT1L, CCL19, DSN1, BAHD1, CPS1-IT1, TNFRSF4, RAB3GAP2, COMT, RMC1, COL5A3, CHML
